# LJP005 MDAMB231 3H-TG-101348-10

Organism: Homo sapiens
Source: Enrichr library LINCS L1000 Chem Pert
Set type: genes differentially expressed after treatment with a drug or compound
Resource: https://clue.io/

Up-regulated or higher (50):
- ABAT (4-aminobutyrate aminotransferase)
- ACSL1 (acyl-CoA synthetase long chain family member 1)
- AKR1C1 (aldo-keto reductase family 1 member C1)
- AKR1C2 (aldo-keto reductase family 1 member C2)
- ANPEP (alanyl aminopeptidase, membrane)
- ASRGL1 (asparaginase and isoaspartyl peptidase 1)
- CCPG1 (cell cycle progression 1)
- CDKN1A (cyclin dependent kinase inhibitor 1A)
- CHL1 (cell adhesion molecule L1 like)
- CXCL10 (C-X-C motif chemokine ligand 10)
- CXCL13 (C-X-C motif chemokine ligand 13)
- DAPK1 (death associated protein kinase 1)
- DLK1 (delta like non-canonical Notch ligand 1)
- EFEMP1 (EGF-like fibulin extracellular matrix protein 1)
- EGR1 (early growth response 1)
- EPAS1 (endothelial PAS domain protein 1)
- FHL1 (four and a half LIM domains 1)
- FKBP14 (FKBP prolyl isomerase 14)
- FKBP1B (FKBP prolyl isomerase 1B)
- FOSB (FosB proto-oncogene, AP-1 transcription factor subunit)
- FUCA1 (alpha-L-fucosidase 1)
- IGHM (immunoglobulin heavy constant mu)
- ITM2A (integral membrane protein 2A)
- KRT23 (keratin 23)
- LAGE3 (L antigen family member 3)
- LAPTM4B (lysosomal protein transmembrane 4 beta)
- LGMN (legumain)
- MPC1 (mitochondrial pyruvate carrier 1)
- MTSS1 (MTSS I-BAR domain containing 1)
- NR4A1 (nuclear receptor subfamily 4 group A member 1)
- NRIP1 (nuclear receptor interacting protein 1)
- PAPSS2 (3'-phosphoadenosine 5'-phosphosulfate synthase 2)
- PDE4DIP (phosphodiesterase 4D interacting protein)
- PRKCZ (protein kinase C zeta)
- PRSS21 (serine protease 21)
- RBKS (ribokinase)
- REG1A (regenerating family member 1 alpha)
- RGS2 (regulator of G protein signaling 2)
- RPL37A (ribosomal protein L37a)
- SDC2 (syndecan 2)
- SERPINB1 (serpin family B member 1)
- SH3BP4 (SH3 domain binding protein 4)
- SIDT2 (SID1 transmembrane family member 2)
- SMC1A (structural maintenance of chromosomes 1A)
- TSC22D3 (TSC22 domain family member 3)
- TUSC3 (tumor suppressor candidate 3)
- UNC13B (unc-13 homolog B)
- VNN1 (vanin 1)
- ZFP36 (ZFP36 zinc finger CCCH-type)
- ZNF331 (zinc finger protein 331)

Down-regulated or lower (45):
TMEM158, SERPINB2, ESR1, SPP1, MYC, ADM, CDC25A, NES, CLU, TACSTD2, FST, CITED2, DKK1, CPA3, ABL1, EHF, HK2, DNMBP, NAA38, COL6A1, NRN1, KRT19, LRIG1, WEE1, NAMPT,
DST, SFRP1, MYBL1, FOSL1, ALDH3A1, BMP4, ADRB2, OLFML3, STEAP1, YKT6, HLA-DQA1, EIF1AY, SUV39H1, PTPN4, TRIP6, TFF1, DDX3Y, PTX3, CRABP1, PIP
